Organism: Homo sapiens
Source: Enrichr library LINCS L1000 Chem Pert
Set type: genes differentially expressed after treatment with a drug or compound
Resource: https://clue.io/

Up-regulated or higher (19):
AK2 APBB2 APEH B3GALT2 BABAM2 BMP8A CEP104 CLDN7 CLN5 DYSF ELF5 KAT7 KHDRBS3 KLC2 MACF1 MISP NRG1 PRY SHTN1

Down-regulated or lower (22):
- XK (X-linked Kx blood group antigen, Kell and VPS13A binding protein)
- MPZL1 (myelin protein zero like 1)
- ANXA2P2 (annexin A2 pseudogene 2)
- LSR (lipolysis stimulated lipoprotein receptor)
- PIN1 (peptidylprolyl cis/trans isomerase, NIMA-interacting 1)
- TMCO1 (transmembrane and coiled-coil domains 1)
- CASP1 (caspase 1)
- COLGALT2 (collagen beta(1-O)galactosyltransferase 2)
- ALDH3B1 (aldehyde dehydrogenase 3 family member B1)
- CEACAM5 (CEA cell adhesion molecule 5)
- COPZ1 (coat protein complex I subunit zeta 1)
- SMYD3 (SET and MYND domain containing 3)
- ANXA2P1 (annexin A2 pseudogene 1)
- POU4F2 (POU class 4 homeobox 2)
- ACAA2 (acetyl-CoA acyltransferase 2)
- ARHGEF18 (Rho/Rac guanine nucleotide exchange factor 18)
- LOXL3 (lysyl oxidase like 3)
- ADAM17 (ADAM metallopeptidase domain 17)
- CSTF1 (cleavage stimulation factor subunit 1)
- CASP2 (caspase 2)
- MAP4K5 (mitogen-activated protein kinase kinase kinase kinase 5)
- BECN1 (beclin 1)

Set: CPD001 MCF7 6H-maprotiline hydrochloride-10.0
